Organism: Homo sapiens
Source: Harmonizome dataset NIBR DRUG-seq U2OS MoA Box Gene Expression Profiles (part 2 of 2)
Set type: drug perturbation
Association: gene-drug perturbation associations by differential expression of gene following drug perturbation
Measurement: gene expression by RNA-seq

Decreased expression, continued:
ZSCAN29 LYPD1 CREBBP MED15 GTSE1 SAV1 NFYC COA4 ADCK2 TEDC2 HPS6 FAM110A YJU2 RFC4 TOP2A ZCCHC17 ELOVL5 RBL1 DTD1 TMEM185B SFT2D3 THOC6 BRD8 CAPN10 NFIB
C15orf61 SRXN1 RAB3GAP1 CCDC34 SLC20A2 NPLOC4 HNRNPU COMMD3 KRI1 DNAJB12 ACIN1 RFC2 RAPGEF2 NEK2 ANP32A GOLGA2 EIF1B C1orf35 BRMS1L MPP2 TIGD5 ZC3H15 JARID2 USP47 IQSEC1
CDK11B EMG1 MAD2L1BP RNF31 FBXO21 MRPS18A PPP2CA ARMCX2 YY1 TMEM138 ABHD11 TMEM184C PDCL SGF29 SAT2 HOXC11 POMGNT2 ABL1 HMGXB3 CHCHD4 METAP2 PHLDB1 YWHAG GET4 YLPM1
SPSB3 ARMCX3 EHD1 TIAM2 CKAP2 GRB10 RAB11FIP4 PDE7A DEPP1 POMT1 RBBP5 BCAS2 MSL1 MAP3K4 SNUPN PATZ1 RBM39 AURKC NUDT16 PLEKHG2 NDUFV3 RAB5IF PUM1 GLOD4 SNRPG
ZW10 MIA3 SUGP2 MRPL38 DIDO1 COASY MARK4 HMGCR ADORA2B PPP1CC SLC25A13 SEC16A TRO BAZ1B AQR ZFP36L2 CDC42SE2 YRDC SDR39U1 HDAC7 WWC1 NRBF2 GGA1 ARHGEF11 SLC31A1
FANCA AP5Z1 CCHCR1 POLR3A USP1 SYTL1 SLC39A3 BLVRA E2F6 LDLR RGMB CUL1 MOB3A TNS3 SFSWAP NUFIP2 ORC5 GLI3 SEC22A DGCR8 AURKAIP1 PTPN1 TRIM56 HOOK2 SFR1
TMEM127 TTLL4 TXNL1 RNF114 MON1B MED12 MAPK7 FAM185A EIF6 HMX2 PHLDB2 RNF139 GATAD1 PYCR3 AFTPH MPV17L2 MEX3A BRD1 TROAP DCLRE1B ALG2 DEDD APBA3 RBM15 DGKD
COQ10B ORC6 USP19 ATG4B LIN7B IPO13 USP42 NEURL1B FBXO31 RNF19B ZNF747 TMEM51 TFCP2 LLPH TSG101 SF3A3 KDM4B SART3 C2orf42 MYC RIMS3 OGDH ENC1 SPAG7 SPRYD4
DNAJC11 ELP5 ZNF384 MPHOSPH9 SIK3 CLPX KLHL9 TBL2 C19orf25 ALKBH7 TGFBI EXOG VPS26B YTHDF3 TTC31 GOLT1A ZNF260 BLOC1S5 FAM47E-STBD1 CRKL RAP1B FNBP4 MAGED4B PELP1 CBL
CPSF3 RSAD1 SF1 TBC1D24 FEM1B RCC1 SNRPB ELOVL6 MRPL54 SIPA1 CASP2 SQSTM1 DRC4 IBA57 ZBED4 MRRF ASDURF ZNF512 THAP4 TMEM187 TANK NSMCE4A TNRC18 FBXL3 RNF216
MOV10 NUP214 AMOTL2 CNOT10 SRP54 ZNF706 RFXANK URGCP PRXL2C STK11IP KHK ATXN2 CEBPD ERAL1 AKAP9 TXNDC9 SLC6A9 PXMP2 IKBKG UACA LAMTOR4 WDR26 GOPC TREX1 TMPO
TP53BP2 TGFBRAP1 MFN1 ARHGAP35 CBX4 CUL4A NR2F2 GLI4 PXMP4 NOP2 TEX264 RTN4R DYRK2 CENPM SPOUT1 MRPL40 CYTH2 MLXIP PILRA OSBPL5 MAPK14 KIF7 CHST3 STIL ZNF346
PLAA CWC15 RPP21 SMIM3 CSNK2A2 ZNF599 PNO1 PNRC2 PPP4R1 SYNGR3 BNIP1 UTP3 AUNIP FBXO5 FAM32A SPINDOC CTU1 MAP3K14 GRPEL2 TERF2IP FAM120B SIPA1L1 WDR25 PPP6R3 CMTM3
INTS2 DDIAS CASKIN2 WDR73 TBC1D4 DYRK3 RABGGTB RRS1 SATB2 CIC CAMSAP2 ALAS1 MCM6 NUDCD3 FAM117A PTPN18 RBM18 RBMX CBX8 ARFGEF2 MTMR4 TSC22D4 MPLKIP REEP4 MAML1
MED27 ULK1 WDR18 TSTD1 OPA3 KIF18B RACGAP1 MTERF1 MAGEA12 HERC1 NR2C2AP PHF20 RRBP1 NOTCH2NLC SMCR8 BRICD5 PTGES3 ACOD1 JUN RASSF4 NUAK1 ARFGAP3 CASP9 RNF24 EED
TRMT6 METTL17 ZBED8L RAD51D GAS2L1 HEATR6 LYSMD4 MLXIPL SDAD1 EPOR MISP WNT11 HMG20A ZNF451 EID2B NOSIP ARHGAP11A GINS3 NFYA EIF5B POGZ ARHGAP10 PEAK1 RGS10 FAM222B
FXR2 TRIM33 STK38 UIMC1 HSPB8 DCP1B DEGS1 DNAJC14 RMND5B CDC25A SPATA2 RHOBTB1 SAP30L SF3B5 EIF3M RBM25 LRSAM1 R3HCC1 SYS1 CUEDC1 ASF1B ZNF24 HTD2 DSEL MRTFB
BCS1L TMEM200C THG1L POLR3E CTPS1 ZNF174 BRCA1 KLHDC3 LOC102724023 JRK NEDD9 NPR2 VAC14 IPPK SNRNP40 EIF2B5 SETD2 CHAF1B TXLNA KLHL25 SSBP2 ZNF672 DLC1 PPHLN1 RABGAP1
METTL4 RPS7 RAB11FIP5 CMTM8 PIP5K1A HMCES NAT14 AHNAK2 HOXC13 ZNF395 BRIX1 TBC1D20 VGLL4 RPF1 WDR91 ZNF134 CCM2 SENP2 RBMXL1 TMEM250 JKAMP BBC3 ARMC1 MTPAP WBP11
TTF1 RCL1 IDI1 CTNND1 KHDRBS3 TIFA RPL34 CPT2 MBD1 KIAA0232 YPEL3 ZSCAN32 RTKN CLSPN KANK2 FNTA RAD54L2 ARHGEF2 GNAI3 BLOC1S4 PPIL2 RPS6KA3 CHCHD1 CDV3 MBLAC1
LMBR1L ENKD1 MSH6 PHGDH KRT75 SNX2 COPS2 WFS1 SPC25 ABL2 PANK4 YY1AP1 TADA2B PRKCZ MOAP1 DDX54 GLIS2 SNX5 HDDC3 TRIM68 RAB23 REV1 YEATS2 GPATCH4 NF2
TRIM4 SLC66A1 UBA3 EIF2B2 SPATC1L TRAF3IP2 ZNF317 GRPEL1 DGKA SEC14L2 KLHDC8B FAM120C ZNF473 COQ8A GPATCH11 PNMA2 UPP1 MUS81 TK2 VPS8 BCL7B PHF21A GABPB1 RAB18 RRP7A
KDM4A TJAP1 KMT5A SEPHS2 HOXB3 MAP2K5 SEC14L1 TANC2 TUT4 ANKZF1 TCHP NCOA3 ETV2 INKA2 NMT1 INPP5E PTBP1 UNC119B KCTD21 TMEM69 CPSF7 CDC42SE1 SLC1A5 ARFGAP2 RBM4B
STX4 MAEA GLS2 CDK7 ZNF22 TMEM53 NELFA DDAH2 KIAA1217 RIOX2 ZNF250 RUFY1 EPC1 POGK AKAP1 LBX2 ANKRD13D SMCHD1 C19orf73 SRSF6 POLR1B TLCD1 SUN1 VASH1 TPM1
ASPM MVD SMYD5 TCF7L1 MAF WDR70 DOHH IFRD1 NAPRT LAMA5 ZNHIT3 LPIN2 NIP7 FOXK1 DHX57 DCUN1D1 PKN1 EXOSC7 INO80E KHDC1 VPS33A SPG7 COG8 ST6GALNAC5 INSIG2
RAB9A TMEM18 SHB VPS39 FAM50A FLYWCH1 ASCC1 XRRA1 BCL11B INHBA MDFI VAV2 RPL39L FAM114A1 ZFPM1 GAR1 FAF1 HSD17B7 USP21 R3HCC1L ARFGEF1 BEX4 RALGAPB MCU LRRN1
FZD5 ERLEC1 RFC5 TLR4 AP1M1 NRF1 TIMM21 GTF3C2 MRPS25 NPIPB5 RNF40 TUBD1 SERTAD4 DMAC1 PPP1R9B PPP2R5E PRRC2A MED29 CRYGS PIGW TSLIG3A ATP1B1 RNF169 FLAD1 SLPI
ATG16L1 DTX3L ZFYVE26 EME1 ANKRD40 DCBLD1 SLC26A6 NFKB1 UBL4A RSBN1L CCDC22 NKX2-5 TRAFD1 MRPL50 BTRC ZNF627 SOCS6 MSANTD4 TGM1 ZNRD2 HAT1 ERCC6L VGLL2 ZNF668 TUT1
ING4 MECP2 GFOD2 GSPT2 NEU3 CRADD ZNF76 SPC24 TSPYL1 ZNF766 ZFYVE21 DHX37 CEP250 PTPN9 CAPRIN1 ARGLU1 TP53INP1 MRM1 ANKRD16 TRAF6 FBXL12 UTP23 C11orf71 ZSCAN9 PEX16
SP2 LRWD1 VDAC2 KLF11 ATXN7L3 RNF135 NRBP1 SSH3 DENND4A ARRB1 HSF2 CENPI CCL3L1 MAP2K3 FBXO7 EDC3 SHISA9 LAMTOR3 CHST12 TSR1 TRIM7 S100PBP CDK13 ZDHHC6 PPFIA1
WIPF2 SRGAP2 RAB15 ZNF404 GNAI1 DENND5B SUPT4H1 DBF4 COPS4 RAB11A LCAT ARID5A LSM8 AP4B1 ASB8 PTPN23 NOTCH2 MAGEH1 AEBP2 RBMS1 CCDC117 GTF2B BPTF MTG1 MED14
BRD7 CCDC107 DSTYK SIRAL1 PGM3 STARD13 C1orf52 TSSC4 RELL1 ARHGAP19 RXRA GAK TBC1D13 DR1 ZNF189 ACP6 PIGV BAG3 EPM2AIP1 SIRAL2 DEDD2 CCNK ZNF639 CNOT2 TAF15
ISY1-RAB43 MED20 LEPROTL1 RPL5 FAM241B SPEG GNAZ PRPF3 CDIP1 ARCN1 BRD4 NFRKB MLLT6 WDR6 PHF1 TRIM35 CTDSPL RGS19 ATAD2 RAB20 UTP25 BORCS6 VLDLR WDHD1 SETDB1
NR3C1 ATP5F1A KDM2B RECQL4 SLK STK17B HERC4 PDE12 PAAF1 NUMBL TRAPPC2 DNAAF2 PUSL1 ZFHX4 KMT2B FLCN AATF TGFBR1 RPRD2 DCUN1D2 RAB3GAP2 KCNK1 TULP3 SSNA1 EPHB4
AP5M1 ORMDL3 ZNF33B CEP55 HSDL1 UNC50 PPM1A MRPL45 ETAA1 KLHL36 CFLAR FAM193A DCP2 HSH2D GIGYF1 RPUSD3 PRR14 HSPH1 MAPRE2 MYT1 BBX TUBB6 FDXR HOXB7 WARS2
PCNT OTUD3 USP3 ITPKA ALS2 NOA1 DROSHA ISOC2 C17orf58 SAMD4A SNRNP35 PIK3R3 PI4KB FOXN3 METAP1 TM9SF1 TGIF2 MXD3 RNF149 CCDC174 TMEM70 EIF2AK2 BORCS5 SF3B1 CDK9
HMMR C8orf58 PARP14 ERH AMDHD2 TCEANC2 FIZ1 TRMU DDI2 DHX30 MAK16 UBXN4 PLIN2 SNX8 ZNF45 CNOT6 BLM SLC29A3 ING3 RCC1L ARG2 COIL EXOSC3 RAB5A NIPSNAP2
SACK1G TIMM8A GMPR2 PRC1 CDR2L GPANK1 ZMYND8 PRPF38B C5orf24 AZIN1 C1orf21 ZMIZ1 BIK MIOS HNRNPA1 PYDC1 RANBP9 ARL4A MCM10 WWP2 TSPAN14 GGA2 REXO4 NECTIN2 CITED2
AHNAK TAF4 TMEM92 PPP2R2D RPTOR SHPK SLC25A12 DUSP7 SDSL ARHGEF10L GATA4 SH3GLB1 MYORG SMAD4 FAN1 TAOK2 GAPVD1 PHETA2 MTF2 MBD4 UBTD1 POU2F1 BCL9 RNF25 NDE1
TUBB2A CCDC167 URB2 MTREX ELL GPRC5C INIP AFF4 SCAF4 RBM7 TUBGCP4 TM7SF2 CDC42BPB CARD16 CNNM2 DPH7 GPR162 SGTA UBR5 MAGEA11 KSR1 ATP6V1B2 SCO1 NCOA6 UBAP2
VPS37D TBC1D22B BUD13 CBX3 GIPC1 EXOSC10 USP20 AJUBA ZNF830 DBN1 CEP85 WASHC1 N4BP2L2 BTF3L4 SMAP1 GDI2 MTMR12 UTP18 NGDN SND1 DDX20 PHLPP1 STEAP3 HRCT1 DAGLA
SMAD5 PBDC1 ASCC3 SMARCAL1 TMUB1 DGAT2 CXXC1 FYN RRP9 ASH2L WDR48 MIER2 HMBOX1 FBXW9 RHEBL1 TWIST2 MN1 SRP19 C9orf85 MED31 TTC5 CLUH SEMA4D FIP1L1 SYDE1
DCAF16 THAP8 GSK3B TARS2 CCDC24 PLIN4 MYOM2 BAZ2A MOCS1 CNEP1R1 TICAM1 SLC25A3 SLC67A1 CLCF1 TRIM21 FAM193B HTRA2 CDKN3 ALOX5 PRIM1 RPP14 MT1E MKNK2 ZNF143 PLXNB2
TPBG TRMT61A GEMIN5 MEIS1 SLC9A3 NFKBIA FAM174C UBE2G1 CPTP KLHL22 LIN37 LGALSL USP9X PSMD12 XRN2 INAFM1 ZKSCAN2 EMC9 ARFIP1 CBX6 GPRASP2 CEP57 AAMDC SELENOS SCAF1
VMP1 TOMM6 STX3 TRNAU1AP ANKLE2 PRRC2C KBTBD2 DCAF5 ACOT4 ZNF850 NUDC KANSL3 GP6 PDLIM7 DELE1 PMPCB RBFA RPAP1 CCSER2 EPHA2 POFUT4 MED16 NFATC1 EAPP MAT2A
ZNF671 KLHL12 PATL1 ZSCAN21 NUF2 GLRX2 FAT1 RGCC PLEKHJ1 PDE4DIP UTP20 RPRD1B GNA12 C3orf38 HERC2 PARP9 CREB3L1 TMEM243 PYM1 YPEL1 PACRGL LRP6 MCM4 COQ10A TRIM13
RNASE12 ATP6V0D1 DUSP12 UBQLN1 CWC25 COQ5 VIRMA IFFO2 INPP5J DHX36 NUP133 CENPE NRAS FDXACB1 PARVG KAT14 COG1 ITSN2 MYLIP COX10 CLASRP BTBD7 C1orf56 MAP3K9 CALCOCO2
PLCD1 ADORA1 KRT15 ABCD4 GIT2 PLEKHO1 ARL5B ZFP91 CRTAC1 PDCD7 TUBGCP3 PFKFB4 STK39 AVL9 ARHGAP31 ZKSCAN1 TAB2 PEX14 ELOVL1 MTMR9 HOXA7 CDC25B CTTNBP2NL DPM1 A1BG
ZNF518B ZBTB22 NAF1 MYO9B ACSL1 SLC12A9 HSPA5 SCRN1 PLRG1 ZBED1 DCP1A E2F2 PEX2 NUP50 ITPKC CRMP1 SERBP1 NR4A1 SRRT IKBKB TBC1D23 LCOR WAPL BUB1 BCOR
ZNF12 SFMBT1 PRMT7 TUBA1C SNAPC1 DCTN6 ZBTB3 NSFL1C INTS10 TENT4A RFX1 CHD9 KLHL13 ZNF138 DIMT1 ZNF654 WIPI1 ANKS3 POLM HSPB2 SLCO4A1 TRABD TBCCD1 CREB3L4 RPS6KB1
LZTS1 TDP2 ZBTB48 ANKS1A ZNF326 CDC7 IER5 GOSR1 AKIRIN2 CASP7 DNAJA3 UBASH3B F2R CDC123 SERTAD2 MMP24 PWP1 BICRA KHDRBS1 PTPN3 MRE11 RCE1 GPT2 ANGEL2 CLINT1
ZSWIM1 ORMDL2 WDR36 DNAJC2 CBFA2T2 FLT3LG GJB3 PHF12 TCEAL2 GOSR2 PPM1G RTL6 PPP2R1B CTNS PHLDA1 MIGA2 TDP1 GDNF CDCA7 ENDOG ABCB9 PARS2 SLC7A2 RITA1 CAMK1D
RPS4X ABHD17B SREK1 DDX27 DDX6 RUNDC1 AP5S1 TRIM6-TRIM34 GANC TRAF5 NPEPL1 LMTK2 SLC25A17 TAF6L RCAN3 SDF2 NOTCH1 LYAR SESN1 PLPP6 RIC8A ZNF335 CHKB PITX2 ZFYVE19
KLF6 SCAMP2 CHCHD3 PANK3 VPS37B ZNF827 UBOX5 THUMPD2 PHRF1 TOP3A ZNF487 MIMS1 DCAF10 ATXN1L TEAD3 TSKU RAB34 SPATA2L ZNF662 MIS12 SPPL3 SMARCAD1 CCDC51 MZF1 AARD
SMG1 ELMOD3 MTG2 DMAC2 MFHAS1 NFKB2 CHST2 GPBP1L1 FUBP1 PLEKHM1 WDR20 SLC71A1 KLF13 ZNF251 TTC8 NUDT18 RUSC2 PPP1R37 ROGDI SEMA3F HOXD11 TMEM201 SBNO2 PCYT1A VRK3
PCTP CCDC43 RPL10L RTN4IP1 USP30 CROCC STX17 TMEM80 ZNF638 REPS1 SPHK1 ZSCAN22 ADAT3 LAYN ZNF787 RPUSD1 ZNF704 ATG7 CPLANE1 ASTN2 MFSD2A MED28 STX1A CCS NEIL3
FAAP100 TUBA3C RANBP10 MAP3K6 ZNF821 MCM7 PRKD1 TPTEP2-CSNK1E OAS3 ZNF526 KIAA2013 LCTL ZC2HC1A SUV39H2 DCUN1D4 KATNBL1 DPEP2 TOR2A FAF2 CXCL14 SGK1 XPOT ING5 CUL3 RDH13
SMC5 BDNF TRIM26 MUC4 TMEM242 ZBTB24 SAP30 WDTC1 MEF2D MTMR1 ZSCAN25 BMPR2 ZC3HC1 MTFR2 FANCC ELMO3 PRELID3A ETS2 ACSF3 RDH14 ZIM3 ADO RPS27L RPS15A SETD4
ZBED3 QTRT2 ARIH1 ZBTB35 ASPSCR1 ZNF623 GTF3C3 MTUS1 ERMARD UNC13D PRKCD NUP42 FEM1C C1D SMARCA2 ZSCAN18 EIF4A2 PSMD6 ATG5 CCNL1 CRYAB FAM110D ZC3H10 SETMAR MCMBP
DCBLD2 GCLM SV2A ISCA1 RORA SPTY2D1 ZSCAN5A STRBP PPIE MND1 PER3 RAB2A QSER1 TFAM RAD18 UBE2D1 CNPPD1 WIPF1 EEF1E1 RHOT2 ZNF503 RHBDF2 SOWAHC RAD17 BCL2L11
DPEP3 POLD3 USP24 PLXNA1 CCNG2 NREP MRNIP IRX3 IRF9 ATG3 NPM3 NDFIP1 OGT DHX15 PICK1 GABPA MED7 RACK1 IPO7 IFT22 MRPS35 ARHGEF35 DHRS1 CYP26B1 DIPK1B
ANKRD17 SLC10A3 KIF15 ZNF547 TRIM62 CCDC85B ANAPC1 GOLGA1 KRIT1 GCLC ZNF146 DAB2IP ZNF75A PTPN21 EMC2 NSUN2 MTOR TRIM39 FASTKD2 CROT TFB1M PUM2 NUMB TENM3 PIDD1
ZNF248 PPCDC RAB6B WIPI2 EIF3D NUDT6 DPF1 UBE2R2 ZBTB34 GPHN RBM19 EYA3 EIF4E JUND ARHGEF17 PDHB SH2B2 KIF2A SUCO LMBR1 ZNF525 RNF20 GPATCH2L MFAP3L ATP6V1H
BLZF1 UBE3A SUGP1 RBM6 GGT1 PPARA VSIG2 UBP1 KCTD15 ANKRD39 SPAG5 DPH3 COPB1 TMEM101 SHROOM3 HR USP37 CYP2R1 TUBA4A DHRSX DLST NR1H2 ERBB2 CDC42EP2 NDUFS4
CLOCK CUL9 C21orf91 WDR62 AGFG2 COX14 PGAM5 PPP2CB DBR1 PRRC1 APBB1 TPRN ZNF8 DVL2 ARL17B SWSAP1 YOD1 DCAF1 CORO2A CHEK2 FUT4 NFX1 CDC42BPA MAP3K7 ARRDC3
PDE4A SPIRE2 SIMC1 ZPR1 NUDT10 MTERF4 AXIN2 ZNF83 TTI2 TMEM263 SETD1B INPP5D TBL1X TMEM167B ZDHHC5 DAND5 DOLK KAZN PSME4 YTHDC1 ALPK2 LIN54 SENP5 PAPOLG CASP6
NACA2 YIPF4 RFWD3 PBX1 PDGFC SLFN12 FBXO3 FGD1 PDK2 ZNF605 ACVR1B ELF2 PPRC1 LSG1 NAGS KCTD3 ACAD8 TBKBP1 TYSND1 BIRC6 OTULINL LMO1 EFL1 RAB22A CENPVL3
DHODH VPS37C RNF44 WDFY2 COL16A1 GPATCH3 RASA3 TRIM41 ZNHIT6 USP48 UTP15 INPP1 AKAP13 DHX33 BCAT2 ZNF516 DDX51 SPTLC2 EZH2 PRR14L PLEKHG4B NDUFS7 SPSB4 BMERB1 CSRNP1
CNBD2 SLC39A13-AS1 RNF41 HS1BP3 DUSP16 BORA TEPSIN ATPAF2 UBA5 FHOD1 ZNF791 SLMAP PHLPP2 PDLIM1 DIS3 RASA4B TNKS2 TCF7L2 ASXL2 BAIAP2 PGPEP1 FGF21 CCDC77 SMIM8 TASOR
SAMD14 CCSAP DDX28 SH2B1 HNRNPAB WSB1 BTN3A2 LETM2 MRPS14 TIAL1 GTPBP4 MED30 RGS12 GID4 SOCS4 ZCCHC8 ZNF561 S100A3 RAB7A TXNRD3 RCAN1 RNF168 RTKN2 RPL15 CUTC
SYNRG PNISR ZNF283 TRIT1 FASTKD3 CENPL LRRC1 UBR1 RCOR1 MRTFA SUFU GAS2L3 RBIS CCDC106 JADE2 PYGL ZNF444 ZFP90 SERPINB8 UPF2 FOSL1 EMSY NFKBID EXOSC9 CCDC8
NOL10 RNF2 PWP2 RASGEF1C CDK12 KIF5B EIF1 PHF8 CHMP4B FAM110B FOXJ3 TIMM17A LMTK1 CRAMP1 MORC2 FSAF1 CCNT1 BRD3 TIAM1 TMEM121 ORC3 SEC23IP HECTD3 ITPRIP RAB39B
ADAMTS15 ATRIP DOCK9 SGMS1 NOVA2 COG2 GPATCH8 RGS7 PIKFYVE TADA1 SEC13 NOP9 FLRT2 MYO1B GFER POP5 EPB41 TMED1 SPTB CCDC88A ANKRD54 C1orf159 LIN52 HABP4 SH3BP5
UTP6 PACSIN3 LSM14A ZNF772 REPIN1 DHX34 KCTD6 SRBD1 TMEM131L FIGN IFT46 ZFYVE27 BCLAF1 SNN MPP3 STX16 FAM43B ZNF195 LZIC CD58 RALA ZNF148 DXO BCL2L1 PRKCQ
TOMM40 EP400 ZNF529 NLN RIOK1 ACYP1 GPSM1 NABP1 GTF3C1 PARD6B RPS16 CDC27 ZNF764 CELSR3 AP3S2 RIPOR2 LYSMD2 ANKRD12 GTF2E2 SNX30 ATP2A2 UBE2H ZNF768 TTLL3 GPX7
USP39 TBC1D22A ASF1A TSC22D3 ATG4D NFS1 SH3PXD2A PCYT2 CCDC86 ZNF670 GBA2 RASAL2 ZNHIT2 NOL8 CDIPT SMOX DUSP3 MIS18BP1 TASOR2 MUC3B ZNF212 PRPSAP2 SFPQ VPS28 DRC11
TMPRSS5 ARID3A FUT8 CENPW TRAPPC11 NAA15 HNRNPH2 CMTR1 SPDL1 LRFN3 SLC25A29 TTC39A STAM2 LRR1 ZNF548 PPP4R3B TSEN34 HECW1 WDR55 GATA6 TBK1 ZCCHC4 EDRF1 RNF185 WNT5A
SPRTN SNAPIN CAB39 IGHMBP2 HSPBP1 CRYBG2 CEP95 ADRA1B NOL9 ZSWIM4 TCEAL9 ARHGEF25 ATN1 KMT2D ITM2C PUDP SLX4 ARAP3 GMPPA FAM3A GLT8D1 ZNF318 TMEM260 GPR161 LEMD1
GTF2H2 SHF SLC38A7 ARSI EPB41L4B YPEL5 BDH1 SLC3A2 ZFP36L1 PRDM2 RNF187 NIPBL SMC3 ZNF316 ACCS TOPORS METTL14 GTPBP10 PRR3 C6orf47 ABHD6 SIL1 CDK19 HNMT PPM1B
TRAPPC13 MRPL35 GSKIP ZNF586 SPRED2 CLCN6 PAX5 PRDM15 ATF7IP2 VPS26A LYRM2 BRIP1 NUSAP1 C1QTNF12 C1orf74 SIAH1 WDR89 IFT38 ALG12 NAA16 HDAC11 TTC9 PHF3 UTRN TRIM28
CENPB SLC26A11 MPG TESK2 TCEAL6 SYNGAP1 MLLT11 SLC12A8 TRA2A RBPJ DNAJC27 WDR12 SSC4D SLC12A4 FBXO28 MRPS18C CCDC134 TCEAL1 ZNF770 ATXN3 NCBP3 MAP2K4 ZNF266 EXOC1 STK32C
RAB21 SCX MACO1 GPR39 FDX2 FRMD5 TUBGCP5 SLC7A6 NEFL ARHGEF18 ALDH3A2 NUDCD1 CNTROB CPEB1 ABCB7 DALRD3 ZNF860 RTCA MAPK8IP1 MSH2 PSMB8 ZNF697 RASSF2 FAHD2A PARG
GSE1 GCNT1 PPP2R3B ZDHHC14 RNF111 CDYL LRRC45 STK16 ERCC6L2 NCALD SCAF8 CDAN1 PLPP1 ZNF888 NUDT19 PSMC5 EPC2 NANP COX15 ZNF780A NPHP3 RNF19A ATG14 ZNF436 SNAI2
EHD2 TRMT61B KIAA0930 ARMC9 CEP152 ZNF696 SMPDL3B TMEM116 DCUN1D3 CFAP298 METTL3 ZNF225 PRUNE1 ANKFY1 CHD7 PIP4K2A ZFAND2B VEGFA TMEM63A MTA2 RASD2 C6orf89 INCENP ACTR6 DEAF1
CBLL1 ARRDC1 TGFBR2 TRIP4 MAPKAPK5 RGPD8 SRPK1 FBXO46 LRRC75B GPRIN1 PANX1 SLU7 INTS12 STK24 PTPN4 NKX3-2 TRIP11 NKX2-2 TADA2A ZBTB42 PIGH CCDC82 MSTO1 IKBKE ZNF311
MRPL39 SULT1A4 RANBP2 HNRNPR ACVR1 SPAST NLRC5 FKBP15 VPS35 BAIAP2L1 KLF16 GLCE RAB43 DGKQ HIF1A HDAC5 KDM3B SEPTIN9 NLRP4 ARHGAP12 TOR3A AAK1 NMD3 LHFPL2 ZIK1
ZFP1 RBFOX2 VTI1A TRMT44 HUWE1 CHURC1-FNTB GEMIN2 HERC6 SUGT1 TAB1 WDR76 PHF6 SYNE2 TMCO4 BRAT1 B3GALT6 MED11 SLC2A8 BBS4 KCNK6 ZNF200 ZNF558 AARS2 MIIP SLC45A3
PDE6D SLC30A1 SESN2 TBL3 TIGD6 ACTR8 ZBTB21 TP73 CEP72 ZNF619 DERL1 USP34 FAM161B GGPS1 SHOC1 ZNF276 PKD1 SLC35E3 LBR CPT1B ZBTB4 DDX52 TUBGCP6 ANG TRAPPC12
TMA16 FOXA2 EXD2 ZBTB39 LCK ERCC6 CCDC163 CDC42EP1 FRYL DHRS13 USP15 PPP1R3C USP35 KIAA1143 AKNA LOC102724560 ZC3H13 TMEM50B PPP1R13B NSD1 ARHGAP23 KLHDC10 DNLZ ZKSCAN3 MLYCD
FTO PHACTR4 RUSC1 METTL5 ZNF319 PWWP3A SLC35B4 PIK3R4 C5orf22 LTN1 SMUG1 PDE1C MAPK6 FOXO6 COG7 LRRC57 SLC35A5 GZF1 SRF CCDC9 CDYL2 LTV1 GATA3 CC2D1A KIAA0586
AHDC1 SP140L PTCD2 NOG E2F4 MAP7D3 WNT9A USP54 FBXO44 CC2D1B BLOC1S6 CECR2 MTO1 LUC7L2 MCAM PODNL1 TRIM44 ARMC8 FBXO30 ICE1 NCOA1 RNF146 SMAP2 TTC28 DIP2B
MESP1 SYT17 TRPV4 API5 TNNT2 TTC17 MINDY2 PNPLA8 PSTPIP2 ZC3H3 LRIF1 MAGED1 ABI3 ZNF350 ALKBH3 NOL7 METTL2A ONECUT2 ZNF595 EZH1 UBE2L5 ARL10 AKR1C3 ZNF519 EEF1AKMT3
PRR7 TAC4 PIAS3 PSD4 ZNF692 GDAP2 INTS7 ZNF277 ZNF549 SIRT3 GSTA4 XPO5 STAMBPL1 CEP164 SMAD1 LSM2 RIN1 SLC43A3 HNRNPLL DUSP5 RAPH1 LINS1 DENND4C JADE3 UBE2D3
PIP5K1C NAA35 FZD4 TTC4 NUP155 DDRGK1 PTCH1 SNAPC4 SPHK2 BCORL1 TMEM68 TMEM39B HUNK MOV10L1 ZNF419 NAP1L4 HARBI1 PWWP2A ZBTB7A RPL4 COLEC11 CCAR1 CEP104 KLF3 MICALL1
CPSF2 METTL6 METTL16 ZNF839 ARHGEF12 NUP54 NAV1 ALKBH2 FAM161A EPG5 SP100 UBQLN2 ARAF SOX17 ZC3H8 LEMD2 ABHD3 INO80C CHST6 BAZ1A ATG2A ENTPD4 MPHOSPH8 CAVIN2 FYRD1
STK4 CHML BET1L ABHD17C PIK3C2A SWI5 DPY19L3 PRDM4 RSF1 GPR87 FOXO3 NUP160 ZFYVE1 VPS4B USP33 BTG1 DENND6B MTHFR SEC24B ECT2 FAIM RAD54L KPNA1 ZNF667 SLC39A13
PGAP2 MFN2 KIF20B SLC11A2 NT5C CCDC57 PSPH ZNF620 CCDC120 MALT1 VSTM4 WDCP SLC67A2 TIPRL ASTE1 SAP18 BEND7 PSMD14 ZNF2 PDE5A SLC2A11 FBXO32 ZNF514 RWDD2B KATNA1
PIK3C2B ZNF775 HECTD4 ZER1 RHOU HAUS5 FES MINPP1 TRUB2 CACTIN EIPR1 SNIP1 RIN2 ZNF26 DNAL4 SAAL1 LARP4B DYSF TANGO6 HIRA PSMD11 NINL WDR46 SNX18 YEATS4
THOC5 SH3RF3 CEP135 PRICKLE1 E2F8 ZNF106 RFT1 VDR CBX1 INTS4 BMPR1A ZNF414 DHDDS GGNBP2 MKKS VEZT HEATR5A OPLAH GORAB NUDT9 PID1 KDM2A ZNF510 PIP4P2 ZNF805
SLC25A32 FAM167B TBC1D7 CRY2 ANKRD28 MAP3K3 RAB26 ZNF589 CDKN2D CENPT FANCM CDC73 FAM168A FICD UBA6 KIF14 PPP1R11 CARMIL2 CHURC1 SLC27A3 DYNC1LI2 ADGRE5 PDCD6IP SIM2 FBXW7
MAGEA2B COQ3 ENOX2 PDGFB TYW1 ZBED5 RAD50 HOXD9 ZC4H2 SLC27A4 PCGF2 MVB12B OSBPL3 TNKS PHF2 XRCC2 ZNF761 TRIM8 RAB33B NAA80 RNF14 ACD

Set: BD-49-MD69_1uM
Dose=1uM, Cgp-60474, CDK2 Inhibitors;Protein Kinase C (PKC) Inhibitors;CDK1 Inhibitors targeting CDK1, CDK2 (Novartis, 644215)
Link: https://pubchem.ncbi.nlm.nih.gov/compound/644215
